Gene set: Omeprazole (sodium)_J82
Species: Homo sapiens
Database: Harmonizome dataset Tahoe Therapeutics Tahoe 100M Perturbation Atlas
Description: Omeprazole (sodium) perturbation in J82 cell line (Tahoe Therapeutics)
Set type: drug perturbation
Association: gene-drug perturbation associations by differential expression of gene following drug perturbation
Measurement: gene expression by RNA-seq

Increased expression (100):
- SERPINE1 (serpin family E member 1)
- ATP13A3 (ATPase 13A3)
- PHLDB2 (pleckstrin homology like domain family B member 2)
- PALM2AKAP2 (PALM2 and AKAP2 fusion)
- NAMPT (nicotinamide phosphoribosyltransferase)
- ELL2 (elongation factor for RNA polymerase II 2)
- SLC12A8 (solute carrier family 12 member 8)
- TRIO (trio Rho guanine nucleotide exchange factor)
- KLF7 (KLF transcription factor 7)
- ZNF841 (zinc finger protein 841)
- ABCA1 (ATP binding cassette subfamily A member 1)
- B4GALT5 (beta-1,4-galactosyltransferase 5)
- HEG1 (heart development protein with EGF like domains 1)
- SOD2 (superoxide dismutase 2)
- HIF1A (hypoxia inducible factor 1 subunit alpha)
- ETS1 (ETS proto-oncogene 1, transcription factor)
- FLNB (filamin B)
- ZEB2 (zinc finger E-box binding homeobox 2)
- NEK7 (NIMA related kinase 7)
- TGFB2 (transforming growth factor beta 2)
- ITCH (itchy E3 ubiquitin protein ligase)
- ARF4 (ARF GTPase 4)
- PLOD2 (procollagen-lysine,2-oxoglutarate 5-dioxygenase 2)
- MYH9 (myosin heavy chain 9)
- PTPN1 (protein tyrosine phosphatase non-receptor type 1)
- NUP58 (nucleoporin 58)
- GRAMD2B (GRAM domain containing 2B)
- SEC61A1 (SEC61 translocon subunit alpha 1)
- NUP153 (nucleoporin 153)
- FNDC3B (fibronectin type III domain containing 3B)
- CUL4B (cullin 4B)
- MARCHF6 (membrane associated ring-CH-type finger 6)
- TMEM39A (transmembrane protein 39A)
- CCDC14 (coiled-coil domain containing 14)
- DST (dystonin)
- CLTC (clathrin heavy chain)
- TM9SF2 (transmembrane 9 superfamily member 2)
- OLR1 (oxidized low density lipoprotein receptor 1)
- OSMR (oncostatin M receptor)
- UBQLN1 (ubiquilin 1)
- COL5A1 (collagen type V alpha 1 chain)
- UBA6 (ubiquitin like modifier activating enzyme 6)
- SUCO (SUN domain containing ossification factor)
- COG6 (component of oligomeric golgi complex 6)
- GSK3B (glycogen synthase kinase 3 beta)
- RAB18 (RAB18, member RAS oncogene family)
- ODF2 (outer dense fiber of sperm tails 2)
- ANKRD10 (ankyrin repeat domain 10)
- SCFD2 (sec1 family domain containing 2)
- TMEM178B (transmembrane protein 178B)
- CCNL1 (cyclin L1)
- GPR107 (G protein-coupled receptor 107)
- LOX (lysyl oxidase)
- ARGLU1 (arginine and glutamate rich 1)
- MICAL2 (microtubule associated monooxygenase, calponin and LIM domain containing 2)
- PICALM (phosphatidylinositol binding clathrin assembly protein)
- SPAG9 (sperm associated antigen 9)
- MED14 (mediator complex subunit 14)
- GLIS3 (GLIS family zinc finger 3)
- GOLPH3 (golgi phosphoprotein 3)
- DCBLD2 (discoidin, CUB and LCCL domain containing 2)
- IQCJ-SCHIP1 (IQCJ-SCHIP1 readthrough)
- MB21D2 (Mab-21 domain containing 2)
- NCKAP1 (NCK associated protein 1)
- RAD23B (RAD23 nucleotide excision repair protein B)
- PGK1 (phosphoglycerate kinase 1)
- FAR1 (fatty acyl-CoA reductase 1)
- ZFC3H1 (zinc finger C3H1-type containing)
- IL6ST (interleukin 6 cytokine family signal transducer)
- XPO6 (exportin 6)
- VPS53 (VPS53 subunit of GARP complex)
- RPS6KC1 (ribosomal protein S6 kinase C1)
- TMEM41B (transmembrane protein 41B)
- ELOVL5 (ELOVL fatty acid elongase 5)
- RAB6A (RAB6A, member RAS oncogene family)
- USP9X (ubiquitin specific peptidase 9 X-linked)
- STARD13 (StAR related lipid transfer domain containing 13)
- WRN (WRN RecQ like helicase)
- AGFG1 (ArfGAP with FG repeats 1)
- RLIM (ring finger protein, LIM domain interacting)
- SRP54 (signal recognition particle 54)
- CAPRIN1 (cell cycle associated protein 1)
- COPA (coat protein complex I subunit alpha)
- HUWE1 (HECT, UBA and WWE domain containing E3 ubiquitin protein ligase 1)
- UAP1 (UDP-N-acetylglucosamine pyrophosphorylase 1)
- NAA35 (N-alpha-acetyltransferase 35, NatC auxiliary subunit)
- ANKRD36 (ankyrin repeat domain 36)
- SNX4 (sorting nexin 4)
- NUP214 (nucleoporin 214)
- SEMA3C (semaphorin 3C)
- SPTBN1 (spectrin beta, non-erythrocytic 1)
- H1-4 (H1.4 linker histone, cluster member)
- ZFAND3 (zinc finger AN1-type containing 3)
- GOLGA3 (golgin A3)
- BTAF1 (B-TFIID TATA-box binding protein associated factor 1)
- PHC3 (polyhomeotic homolog 3)
- ADAM17 (ADAM metallopeptidase domain 17)
- RAB8B (RAB8B, member RAS oncogene family)
- CRIM1 (cysteine rich transmembrane BMP regulator 1)
- FAT1 (FAT atypical cadherin 1)

Decreased expression (100):
FTL, MT2A, GAPDH, HLA-B, RPS6, HSP90AA1, IGFBP3, VIM, NDRG1, RPL35A, TMSB10, MARCKS, PTMA, FN1, HSP90B1, PABPC1, POTEF, RPS8, B2M, DEK, TPT1, ENO1, NALF1, PKM, RPLP2,
ACTG1, YWHAB, RPLP1, RPL23, INTS6, ABI3BP, LDHA, HLA-A, S100A10, HMGB1, HSPD1, RPL12, TPM4, KRT7, RPL37, ZSWIM6, FTH1, HSP90AB1, RPS13, DLG1, RPL7A, RPS3, CENPF, ASPH, KTN1,
S100A6, PFN1, ANXA2, RPS19, ZFP36L1, RPL37A, TLE4, RPL5, RPL11, RPS12, YBX1, RPL19, VDAC1, IFITM3, ABL2, PHACTR1, IFI6, RPL31, SMC4, RPS23, SET, LOC112694756, SQSTM1, RPL30, MAP1B,
NUCKS1, RPL26, RPS20, RPL35, ENO2, PLIN2, IGFBP5, RPL34, RPL28, RPS14, RPS17, HSPH1, RACK1, EIF1, TPI1, RPS16, LRRFIP1, FOSL1, RPL9, SEMA5A, DNAJA1, RPL7, RPL27A, HMGA1, RPS24
